ZNF275
Homo sapiens, CM4AI KOLF21J CRISPRi Gene Perturbation Atlas, Harmonizome

Up-regulated genes (247):
CXCR2, PRTN3, AFF1, WDR47, NDST4, RDH12, FGFR3, DSCC1, MSL1, GLIPR1L2, LOC124900192, LSM2, BSPH1, MKNK2, CHERP, WFDC13, CCR3, VAV1, ELOVL5, GSC, MAPK11, CREBZF, ZNF512, SSBP3, TBXA2R,
PLA2G2A, RBBP8NL, CHODL, PAX3, SLAIN1, UNC93A, HEPACAM2, CRYGA, CEACAM16, ITGAM, SIX2, TMEM67, TMEM156, EPHB3, LVRN, TCF24, SQOR, TMEM121, NRROS, NEU4, SLC22A8, SRD5A2, NOP2, NOSIP, CFI,
F13B, CSNK2A3, FGD3, SLC22A6, SIGLEC5, APOBEC4, ADRB2, TIMM9, C15orf62, SLC44A2, COX7A1, ATOH1, HIGD1C, GP5, TRMU, TONSL, BPIFB1, CDK12, OLAH, DMP1, AGL, DCT, ERN1, P3R3URF, TFAP2A,
TNFSF10, PRR29, FUT6, GNRHR, ZNF8, BHLHA9, TRHR, FNDC8, BIRC3, TAS2R19, PITX1, ASCL3, CCNE2, EPX, CCDC116, RAX, ACSL5, EVPL, MUC5B, NPIPB15, HLX, SKOR2, ENPP7, MIEF2, OIT3,
PF4V1, RNF144B, ARK2C, FXYD3, BRI3, MAGEA9B, MTF2, PLEK2, DDC, RIMOC1, CCDC198, NDUFB1, CACNA1S, AMN, TMEM86A, TYMS, FGF10, VSIG10L2, SYT5, STRC, PLA2G2C, APOL6, C3orf80, LRRC46, SPRN,
GYPB, LAMP5, FRK, OLIG3, MYO7B, KCNK4, HMCN2, CFAP206, CD22, PPP1R3A, CLEC17A, SMCO1, TMEM217, SLC17A3, ABCA10, ABCA4, LMOD3, C2orf66, PGC, PNMA8B, ALX3, GALR3, HMGXB4, PRKAB1, CLCF1,
HAUS3, TRIM50, PPARD, MROH5, C2orf81, CGRRF1, EHF, DIRAS3, SLFN11, ABITRAM, KCNJ1, PRELP, MMD2, MPIG6B, TRIM38, KRT78, PRKAR1A, C10orf53, KIF19, ZNF619, FIMP1, GPR83, ABCB11, PRDM7, CEP162,
CX3CR1, SLC2A1, S100A2, OR51M1, MRC1, TMEM52B, TAF6, PFKM, EP300, IP6K3, LOC124902436, RAB10, ATP6V0D2, GDF9, RGPD3, EMILIN2, C1QL3, SP3, CPHXL, PGBDF, CHRNB2, RNF31, SP5, HPDL, KRTAP8-1,
CDKN2A, TMX4, TEX29, CFAP299, BTNL2, S100Z, OR2AG2, DHH, TRPA1, AIPL1, GSTT2, MAEL, OR2A12, OR14A2, B4GALNT1, PRR4, MYO1G, TRPM8, SERPINA11, ALDOB, SPINT3, HOPX, CLCA4, MINAR2, PRAP1,
LRRC61, OPRM1, H3C3, PIWIL1, ZNF644, CIMAP1D, ZBP1, TMPRSS13, SPINK13, PRDM13, PI16, ARHGEF15, CCDC187, METTL17, RAB24, AKR1C2, DMRT2, F5, FUT3, PXDC1, IZUMO1, CHRDL2
